# DA-49-ZD74_1uM

Organism: Homo sapiens
Source: Harmonizome dataset NIBR DRUG-seq U2OS MoA Box Gene Expression Profiles
Set type: drug perturbation
Association: gene-drug perturbation associations by differential expression of gene following drug perturbation
Measurement: gene expression by RNA-seq

Dose=1uM, Latanoprost, Prostaglandin F agonists targeting PTGFR (Novartis, 5311221)

Increased expression (1):
- BUD31 (BUD31 spliceosome associated protein)

Link: https://pubchem.ncbi.nlm.nih.gov/compound/5311221
